BRD-K08679933
Homo sapiens, Harmonizome dataset LINCS L1000 CMAP Chemical Perturbation Consensus Signatures

Set type: small molecule perturbation
Association: gene-small molecule associations by differential expression of gene following small molecule perturbation
Measurement: gene expression by L1000 assay

Increased expression (192):
LMCD1, CAVIN3, DPEP3, RABAC1, BCAT2, PRMT2IP, HOXC13, FOSL2, PTGER2, POPDC3, POMGNT1, ADGRG1, WIZ, P3H1, N4BP1, LILRA1, IL9, RGS20, CDKN2A, IRF1, NR4A1, RUFY2, PTPRG, PLEKHF1, BRDT,
ELF4, FAM30A, DUSP5, CTSF, PNOC, MYO3A, SKIC3, ARHGEF2, FMNL1, ADGRE3, UBASH3A, TBL1X, MARK4, TCHH, APEH, HSPA1L, TMPRSS4, PLXNC1, IL15, CLDN16, IL3, ATG2A, CREB5, USP25, PTGES,
ENTREP2, PCYOX1L, CRYBG1, UPP1, ECSIT, DCUN1D2, CARD10, PDGFRB, NDE1, HSPA1A, CBLB, PRSS1, C11orf24, DNPEP, NFKBIL1, NFKBIE, NBL1, SLC1A5, SST, IL26, IL4, PPCDC, PANK2, TRAPPC8, MAD1L1,
OR7E14P, CRISPLD2, DDRGK1, EXOC6B, KLK3, C1QTNF3, ADGRE5, CHST12, OSR2, USP32, TUT7, USP3, OSBPL10, SIGMAR1, CA6, ADAMTS5, SPG11, NEDD9, TGFBI, DUSP7, TICAM1, STRN4, GAPDHS, KCNK15, CHST15,
AKR1C2, RPS2, KDM5C, BST2, CORIN, TECPR2, GPR4, BAZ2A, RRAS2, SLC12A6, SMG5, IFRD1, RSF1, CHAC1, MICALL1, PDGFA, APOBEC3A, AVPI1, THSD4, RLN2, NID1, AKR1C1, SOX15, ITCH, TNFSF12,
VGLL3, FBLN1, RDH8, METTL25B, NR4A3, CLCF1, SGCG, FNDC8, CARS2, RDH11, ATP2B1, KLK2, ACP3, FCN1, PRELP, GDF15, SIDT2, CDC14A, ABCC10, NLRP2, LILRB2, SEZ6L2, RPP38, PEX14, AMDHD2,
ZNF350, PDXK, LILRA3, TRIM8, PRM1, PGK2, CT62, CAMKK2, IL2, OCRL, NDUFAF1, PHF20, HABP4, TLE4, PRKCA, JTB, TCP11L1, IFI35, CCN6, SEMA3D, NECTIN3, ZDHHC8BP, GRAP, SH3BP4, PTCD1,
UBAP2, CCNA1, ITPR3, PGF, ITPR2, MTMR3, MNT, ATG9A, CATSPERZ, SH3BP2, TIE1, ACOXL, CLGN, AFP, UBXN1, TTLL5, CXCR2

Decreased expression (217):
MSRA, RPIA, ADAT1, ASPM, CLIC2, LGMN, HOXA5, GPHN, RNASE1, ADGRA3, MS4A4A, HOXA4, DHFR, DEFA4, C1QB, GGA2, FOLR2, HAT1, ANKRD49, SSX2IP, MS4A6A, ADORA3, RNASE6, APOE, MS4A3,
NTRK2, DAB2, PAXBP1, PTPRO, C1orf54, SLC12A3, SPARCL1, TCN2, MIS18A, NOX1, NIF3L1, HHEX, FUBP1, KIF15, PSD3, ACSM5, SLC27A2, F2RL2, STMN4, MAPK10, VSIG4, CD163, PRPSAP1, OLA1, DNASE1L3,
BMX, AQP1, CACNB2, CENPF, BIRC5, CA8, ROCK2, CCDC15, DDX18, SUB1, CDK1, F3, RNASEL, DCLRE1A, FCGRT, PGLYRP1, OLFM1, DPY19L1, DENND2D, C1QA, AAK1, DSN1, COL4A3, SLC17A5, CACNA1H,
ELANE, PSMD14, MGAT4A, MAIP1, RAB33A, RNF138, CAMP, ETV1, USP39, REM1, POLR1F, FGF9, SRSF6, ZC4H2, DNAJC9, OR5I1, UBA5, CBLN1, G3BP2, ATAD5, BPI, PRPS1, FANCC, FRYL, FPR3,
KIF11, SHTN1, CBFB, ZNF75D, SYK, SPRING1, SSB, ANP32E, ADGRL3, HAO2, ENOSF1, OSBPL1A, PPIG, KCTD20, GALNT12, AVPR1A, MARCHF1, CCT8, SNRPD1, KPNA6, RHPN1-AS1, DAPK2, F8, CEACAM8, TIMM17A,
CA5A, DRC4, TWF1, INPP5J, SNORA21, DDR2, FGF1, CLN8, FBXO5, CDC50A, IPO13, ARL2BP, ADRB3, ICOSLG, USP14, NDRG2, CTSG, PPFIA4, KCNN1, ZNF195, NIPAL2, PTP4A1, HOXA7, CRYAA, TMEM183A,
NCAPH, TRMT2B, RETN, SUPT16H, CREBZF, KPNA2, XPNPEP3, ADAMDEC1, SPIN2A, DPF3, KIF18B, DENND1B, H1-4, DNM3, SLCO2B1, CD83, RBM25, KIFC1, SF3B1, PRR14L, SPC25, LZTFL1, MIS12, CCNP, SDC2,
TEX13B, EIPR1, MAN1A2, MASP2, PSMD6, PLEKHF2, SLC7A2, DEPDC1, DPY19L1P1, BUB1B, LTF, LINC01587, NPL, SMC6, CDCA8, DSCC1, FERMT1, HSD11B2, SIRPG, FCGBP, NUDT21, ASH1L, SPP1, RGL1, BCLAF1,
MAK16, ABCC6, NXPE4, SNRNP27, SEPTIN4, COXFA4, FGF14, LSM1, KRT32, SCIN, TFCP2L1, TTI2, UBE2W, SLC4A4, KRTAP5-8, PTPRB, DCHS2
